HEXIM2
Homo sapiens, Harmonizome dataset CM4AI KOLF21J CRISPRi Gene Perturbation Atlas

hexamethylene bis-acetamide inducible 2. This gene encodes a member of the HEXIM family of proteins. This protein is a component of the 7SK small nuclear ribonucleoprotein. This protein has been found to negatively regulate the kinase activity of the cyclin-dependent kinase P-TEFb, which phosphorylates multiple target proteins to promote transcriptional elongation. This gene is located approximately 7 kb downstream from related family member HEXIM1 on chromosome 17. Alternative splicing results in multiple transcript variants. [provided by RefSeq, Jan 2015] (NCBI Entrez Gene Database, 124790)

Set type: gene perturbation
Association: gene-gene perturbation associations by differential expression of gene A following perturbation of gene B
Measurement: gene expression by RNA-seq

Increased expression (281):
CAGE1, MBNL1, SAMD15, PLGLB2, DPPA3, SYCE3, APOBEC3H, PRAP1, KLF5, TNS4, PIWIL2, SLC26A7, NUDT6, CDK20, ANKRD65, HAPLN1, ABCA12, MGARP, PRRT1, BEAN1, TNNI1, PCDHB4, CAPN3, EIF4E1B, SV2B,
FAM167B, UPP2, AQP3, IL4I1, RAC2, PLCD4, PADI4, ANKRD61, HRH4, CFAP90, EPB42, PROB1, PCDHGB3, TSGA13, SH2D6, ROBO4, SGPP2, CNTNAP4, SDR9C7, NXPH4, EPPIN, MUC6, GSTM2, KCNJ8, CPLX1,
TTR, MYL5, FAM181B, NMUR2, RTP1, CYBRD1, NR4A2, CNDP1, RNASE1, TPRX1, CHTF8, PTGS1, APOA2, ASB14, SPOCD1, SNAP25, ABCG5, CRX, SLC3A1, KCNE1, SHD, S100A2, OXT, CYSRT1, SPMAP1,
RAG1, LTB4R2, VN1R1, STX11, TBC1D3L, APOBEC3G, TSPAN8, CNTN6, LGSN, FRK, ABHD10, SQOR, STING1, SPMIP11, DPEP2NB, LY6L, H2BW2, ERFE, CLXN, CBLIF, MATCAP2, NSG2, CPHXL2, ACP3, SCART1,
FAP, USH1G, P2RY6, CATSPERT, MEI4, TMPRSS11A, COL4A2, TLE6, FOXQ1, UPK3A, ZNF285, SLC5A1, DPF3, CAPN14, MIA, PDE1B, TLR7, ZNF575, CACNA1S, SP140, MAG, TSGA10IP, GIN1, CLDN2, PCDHB14,
ZNF503, WFDC11, DMTN, ATP6V0A4, SEMG1, RFX4, CT55, RNF111, OR56A1, SDS, CERS3, NPPA, PCDHGB2, NPIPB15, IDI2, LSS, FOSB, ADAM8, BOLL, ZMYND10, CPXM1, CPM, EBLN1, TNN, KLHL6,
FBXL22, EGR2, PAGE4, PSKH2, ENTPD3, MUCL1, KLK11, PCDH12, KLK6, PRPH, SLC6A17, ETNPPL, CLRN1, CXCR4, EPHA5, LCN1, SLC4A1, IL21R, KCNV1, TEX19, AOAH, SEZ6L, A1CF, CLCNKA, FOXP3,
HLA-DMB, HBP1, ARL6IP1, GPR149, FAIM2, LMAN1L, SLX1B, SPDYE2B, PSD4, SPINT4, ICAM4, LOXL4, C1orf185, ANGPTL6, LRRN4, PGM5, ALDH1A1, EPN3, TNFRSF10D, NOTCH4, CMPK2, NMBR, PRRX1, C22orf31, GPBAR1,
MC5R, MYH7B, FLRT3, COL22A1, ANKRD37, BRDT, PCDH20, SEMA7A, OTOG, CPLANE1, RIPK4, BTK, SMIM19, RPL13A, DECR2, ADORA1, TJP1, LIAS, RBPJL, EVI2B, SLC4A5, ATG4A, ABCB4, CDKN2D, HLA-DRB1,
KIF6, TNFRSF10C, TRPC6, DNAI1, ARL10, PCNX4, RFNG, TRAPPC6A, TLK2, KMT2C, A2ML1, MFSD12, SLC38A6, MRPL30, GPX3, SPAG17, RABGEF1, SARS1, TMOD3, BUB3, LTV1, MMADHC, CCNB1, C2CD5, WDR27,
ZNF713, WDR55, MND1, EIF6, RHOA, SLC25A27, SERINC2, TSPAN17, CARS2, RPL29, ETNK2, TEX14, CDKN1A, KCTD2, KATNAL2, TUBB3, BAD, PRMT8, NSF, BUB1, NDUFS2, KIAA0825, B3GNT7, UTRN, RPSA,
SYF2, PIK3R3, GANC, ZNF625, VAT1L, ASPN

Decreased expression (171):
HTR2B, CLPSL2, ATP2A3, RNF31, NAT14, S1PR2, NEXMIF, KCTD18, CD7, SAP25, GABRG1, AGTR1, DNAH6, HTR4, OTOGL, PIGV, AK9, SKP2, ZBTB16, AGA-DT, TFPI, TICAM1, BCAS1, PIGW, LRRC39,
CFAP74, ALK, FOXA2, RUNDC3A, KIF27, PFDN1, DLX4, OR6A2, AIF1L, ZNF554, PCDHB3, GNRH1, SLC44A4, HELZ2, CARD18, PRSS22, RNASEL, SERTM1, VLDLR, GRIN2B, MMP21, LRRC57, ARF5, SPIN2B, FAM91A1,
PTGR3, SMIM38, FAM209A, NUDT12, GOT1, AKNAD1, C16orf96, LRRC3, KLHDC8A, ZNF419, GPR150, CHD9NB, DRC3, MARCHF4, TMEM272, TYMP, EFCAB12, IQUB, ITM2C, RBMS2, OR2A14, CCDC158, ALPK1, NPIPB6, ERICH1,
FRS2, THADA, ZKSCAN2, MMGT1, PELI3, IFIH1, FASTKD5, ADGRA2, ATP6V1G2, AK6, TRIM3, SMAP2, TMEM209, XKR8, TDRD5, FAM163B, EXT2, GGT1, NBPF9, SYNM, CRTC2, PPP2R2B, RBM28, PRKRA, CCDC14,
UBC, WDR83, CCDC92B, STRIP2, MNAT1, COPS6, TRIT1, ARHGAP22, RFC2, PSMB4, USPL1, ARFIP2, STK4, PFKM, ALG10, NDUFV1, HLA-C, ZNF346, HSD17B12, JMJD8, SLC7A10, TRAPPC14, ARMC7, WDFY3, KCNN2,
SIK1, VSTM2B, ZNF528, GALNT4, LEMD3, ADGRL1, NUCB2, PSIP1, GPC6, COA1, FANCA, TRIR, ZDHHC12, RPP38, PDXDC1, RAB34, IGFBP4, WDR37, IDH2, NEFL, DALRD3, APOBEC3D, PIK3R5, ORC5, ERVH48-1,
PRPF19, CHRM3, ZBTB6, EWSR1, TNFAIP6, SNX31, NECAB2, FOXP2, PYGM, GSTM3, SCD, INSYN2A, PPP2R3B, SRP9, COA4, SALL4, ARRB2, RAF1, PGP, DAP3, NUDT15
